# CPC013 MCF7 6H-s1085-10.0

Organism: Homo sapiens
Source: Enrichr library LINCS L1000 Chem Pert
Set type: genes differentially expressed after treatment with a drug or compound
Resource: https://clue.io/

Up-regulated or higher (193):
ANGPTL4, ETV2, BAIAP2, ZNF83, RELB, DUSP1, KIR3DL1, PTPRC, CLN5, AMDHD2, CRH, AMHR2, CFH, APLP1, DBH, KIF15, KRT10, LOC220594, ZXDC, TAF9B, SLC38A6, ATP6V0A2, BEST2, EPS8L1, NFIB,
DLGAP1, ARHGAP28, NR2F6, PPP3CB, DHRS12, C10orf95, ABRAXAS2, WWC2, APLNR, ZXDB, PRPF18, CA5BP1, BMP15, ANGPTL2, POLR3G, COL18A1, ALDH7A1, CREBL2, CLEC16A, IKBKE, CTSZ, AKR1C2, CPNE6, ACADL, AURKA,
ARL4C, ARHGEF18, CDK13, CEP68, CACNA1D, GNAI3, CASQ2, GRM1, EPHA3, ADCYAP1, MELK, SLC17A7, HFE, DR1, PPP1R3D, ARHGAP6, DSG2, F10, RENBP, TMEM156, DNASE1L3, DDX52, CHIT1, RAB3GAP2, CREG1,
CD3E, ABR, PPIG, MAP3K4, CHRDL1, DMTN, FOSL2, ZWILCH, ERBB3, PROM1, LMX1B, TCF20, CMPK1, BMAL1, H2BC8, CACYBP, APEH, GADD45A, FSHB, NPM1, CA12, BNIP3, CTNNA1, PAGR1, PLPBP,
APOE, DNMT3L, NEU2, ALCAM, CD8B, AK2, COL1A1, ANAPC5, ARID4B, AP2B1, EXOC7, GUCY1B2, ETAA1, GRK6, LIMCH1, ANKRA2, CXCL11, CD163, CHMP4A, FCGR2C, ALG12, UCP3, CCNA1, MPIG6B, NOTCH1,
KAT2B, AP1S1, ZWINT, KCND3, ZNF821, CDKN2A, CCND2, EPS8, CRLF1, NR3C1, HSPH1, HSPA13, BAX, CCDC86, AKR1C3, ATXN2L, COPS7B, PLS1, DHX38, VWA7, JAG2, CRISP1, TCP11L1, LONP2, H2AX,
SLC30A10, RASA1, NAXD, CSNK1G2, NPM3, MIA2, GRN, APAF1, ALPG, CEP72, TFDP2, SRPK3, GOLGA1, TEDC2, PNLIPRP2, CCNA2, CCDC144A, ITGB3, EN2, CD300A, CCKBR, ST3GAL6, ASS1, CYP2A6, FBXO24,
KCNK7, ENSA, NRXN2, HERC6, COPS8, FKBP3, NR3C2, DST, VCAM1, CLU, AKAP17A, GTF2H3, BIRC2, POLR2B, GHR, ZNF862, CTBP2, ANK2

Down-regulated or lower (126):
- IGF2R (insulin like growth factor 2 receptor)
- HLA-DMA (major histocompatibility complex, class II, DM alpha)
- FBXO11 (F-box protein 11)
- ERAP1 (endoplasmic reticulum aminopeptidase 1)
- ABHD4 (abhydrolase domain containing 4, N-acyl phospholipase B)
- PDE4DIP (phosphodiesterase 4D interacting protein)
- ARID4B (AT-rich interaction domain 4B)
- HINT1 (histidine triad nucleotide binding protein 1)
- ATP2A3 (ATPase sarcoplasmic/endoplasmic reticulum Ca2+ transporting 3)
- CADM4 (cell adhesion molecule 4)
- CD4 (CD4 molecule)
- COA1 (cytochrome c oxidase assembly factor 1)
- TRAPPC6A (trafficking protein particle complex subunit 6A)
- FBLN2 (fibulin 2)
- CASP1 (caspase 1)
- CHD3 (chromodomain helicase DNA binding protein 3)
- ADSL (adenylosuccinate lyase)
- TSPAN3 (tetraspanin 3)
- ACTR2 (actin related protein 2)
- RBKS (ribokinase)
- TMCO1 (transmembrane and coiled-coil domains 1)
- VAV3 (vav guanine nucleotide exchange factor 3)
- CDK5RAP3 (CDK5 regulatory subunit associated protein 3)
- ATP9A (ATPase phospholipid transporting 9A)
- DNAH17 (dynein axonemal heavy chain 17)
- NRL (neural retina leucine zipper)
- BEND5 (BEN domain containing 5)
- GPR161 (G protein-coupled receptor 161)
- GAPDH (glyceraldehyde-3-phosphate dehydrogenase)
- DCAF7 (DDB1 and CUL4 associated factor 7)
- NALF2 (NALCN channel auxiliary factor 2)
- ACO2 (aconitase 2)
- HLA-DRA (major histocompatibility complex, class II, DR alpha)
- DSP (desmoplakin)
- CCHCR1 (coiled-coil alpha-helical rod protein 1)
- GLS (glutaminase)
- DOCK6 (dedicator of cytokinesis 6)
- NRBP1 (nuclear receptor binding protein 1)
- H2AC16 (H2A clustered histone 16)
- ADAM12 (ADAM metallopeptidase domain 12)
- ELK4 (ETS transcription factor ELK4)
- DNAI2 (dynein axonemal intermediate chain 2)
- CISD1 (CDGSH iron sulfur domain 1)
- CLIC3 (CLIC family member 3)
- PCM1 (pericentriolar material 1)
- ATAD3A (ATPase family AAA domain containing 3A)
- RAC2 (Rac family small GTPase 2)
- B3GALT1 (beta-1,3-galactosyltransferase 1)
- METTL4 (methyltransferase 4, N6-adenosine)
- CD3G (CD3 gamma subunit of T-cell receptor complex)
- LINC01565 (long independently transcribed non-coding RNA 1565)
- ATP6V0E1 (ATPase H+ transporting V0 subunit e1)
- RAB3GAP1 (RAB3 GTPase activating protein catalytic subunit 1)
- CGA (glycoprotein hormones, alpha polypeptide)
- PUM2 (pumilio RNA binding family member 2)
- GAL (galanin and GMAP prepropeptide)
- KBTBD2 (kelch repeat and BTB domain containing 2)
- DAXX (death domain associated protein)
- BBS4 (Bardet-Biedl syndrome 4)
- ASGR1 (asialoglycoprotein receptor 1)
- CD24 (CD24 molecule)
- NVL (nuclear VCP like)
- MYO10 (myosin X)
- USP14 (ubiquitin specific peptidase 14)
- CELA2B (chymotrypsin like elastase 2B)
- ATP2C1 (ATPase secretory pathway Ca2+ transporting 1)
- FN1 (fibronectin 1)
- ARHGAP32 (Rho GTPase activating protein 32)
- AKAP9 (A-kinase anchoring protein 9)
- ZSCAN12 (zinc finger and SCAN domain containing 12)
- NUP214 (nucleoporin 214)
- COL4A3 (collagen type IV alpha 3 chain)
- GINS1 (GINS complex subunit 1)
- TUBB6 (tubulin beta 6 class V)
- ALDOC (aldolase, fructose-bisphosphate C)
- ARL2BP (ARF like GTPase 2 binding protein)
- LYRM1 (LYR motif containing 1)
- RFX5 (regulatory factor X5)
- ADCY2 (adenylate cyclase 2)
- DLG1 (discs large MAGUK scaffold protein 1)
- NOC2L (NOC2 like nucleolar associated transcriptional repressor)
- NUP93 (nucleoporin 93)
- DUSP4 (dual specificity phosphatase 4)
- DMP1 (dentin matrix acidic phosphoprotein 1)
- DSCC1 (DNA replication and sister chromatid cohesion 1)
- TCERG1 (transcription elongation regulator 1)
- SMNDC1 (survival motor neuron domain containing 1)
- HS3ST3A1 (heparan sulfate-glucosamine 3-sulfotransferase 3A1)
- GNG11 (G protein subunit gamma 11)
- GABRR2 (gamma-aminobutyric acid type A receptor subunit rho2)
- ATXN1 (ataxin 1)
- CASP3 (caspase 3)
- DNM2 (dynamin 2)
- PRDX6 (peroxiredoxin 6)
- CROCC (ciliary rootlet coiled-coil, rootletin)
- ASMT (acetylserotonin O-methyltransferase)
- NOSIP (nitric oxide synthase interacting protein)
- ACSBG1 (acyl-CoA synthetase bubblegum family member 1)
- MNAT1 (MNAT1 component of CDK activating kinase)
- GLRX2 (glutaredoxin 2)
- DMAC2L (distal membrane arm assembly component 2 like)
- GNPAT (glyceronephosphate O-acyltransferase)
- P2RY14 (purinergic receptor P2Y14)
- CD81 (CD81 molecule)
- FAM32A (family with sequence similarity 32 member A)
- FGA (fibrinogen alpha chain)
- AGK (acylglycerol kinase)
- ZNF232 (zinc finger protein 232)
- DNAJC4 (DnaJ heat shock protein family (Hsp40) member C4)
- DDX43 (DEAD-box helicase 43)
- MOG (myelin oligodendrocyte glycoprotein)
- EYA2 (EYA transcriptional coactivator and phosphatase 2)
- DTX3 (deltex E3 ubiquitin ligase 3)
- EIF4A1 (eukaryotic translation initiation factor 4A1)
- DBP (D-box binding PAR bZIP transcription factor)
- TAF6 (TATA-box binding protein associated factor 6)
- ALX4 (ALX homeobox 4)
- YRDC (yrdC N6-threonylcarbamoyltransferase domain containing)
- KCND3 (potassium voltage-gated channel subfamily D member 3)
- METRN (meteorin, glial cell differentiation regulator)
- HILPDA (hypoxia inducible lipid droplet associated)
- RPAP1 (RNA polymerase II associated protein 1)
- OXA1L (OXA1L mitochondrial inner membrane insertase)
- NUSAP1 (nucleolar and spindle associated protein 1)
- ARHGAP25 (Rho GTPase activating protein 25)
- FHL2 (four and a half LIM domains 2)
